Organism: Rattus norvegicus
Source: Enrichr library DrugMatrix
Set type: genes differentially expressed in rat or human cells and tissues after a compound
Resource: https://ntp.niehs.nih.gov/drugmatrix/

Up-regulated or higher (318):
A2m, Aacs, Aadac, Acaa2, Acadm, Acadvl, Acly, Acsl4, Acsm2, Acss2, Acyp1, Adh1c, Adipor2, Auh, Ahcy, Aif1, Akr1d1, Alb, Alcam, Aldh3a2, Ang, Apoa1, Apoe, Araf, Arg1,
Asgr2, Atp1b1, Atp5mc1, Atp5mc3, Atp5mf, Atp5pb, Atp5po, Azgp1, Baat, Babam2, Bcas2, Bet1, Bola1, Bri3, Btf3, C18h18orf32, C1qbp, C4bpa, C4bpb, C5l1, C9, Ca3, Ca5a, Calm2, Cavin3,
Ccdc126, Cd63, Cdh1, Cept1, Churc1, Cisd1, Cldn3, Clk4, Cnpy3, Col5a1, Commd6, Comt, Cops9, Copz1, Copz2, Coq7, Cox17, Cox7b, Cp, Cpb2, Cpn1, Creg1, Cstb, Ctsl, Ctss,
Cxcl1, Cyb5a, Cyp51, Ddx6, Degs1, Dmac1, Dnajb9, Dnajc3, Uox, Dpys, Dram2, Dus1l, Ebp, Echdc1, Eci3, Eef1b2, Egfr, Ehhadh, Eif2s1, Eif2s2, Eif4a1, Emc3, Enpp2, F5, Farsb,
Fasn, Fcna, Fdft1, Fgb, Fmo5, Ftcd, Fth1, Gadd45a, Gamt, Gc, Gda, Gdpd1, Gjb1, Glul, Glyatl2, Gne, Gnpnat1, Grpel1, Gsta2, Gstm1, Gsta3, Gusb, Gys2, Hacl1, Hadhb, Higd2a,
Hmgcr, Hoga1, Hp, Hpn, Hprt1, Hrg, Hsbp1, Hsd17b7, HSD3B, Hspa5, Hspa8, Hspb8, Hspe1, Iah1, Idi1, Ipo7, Itih4, Jade1, Klf9, Pnp, Kmo, Lamtor1, Lcn2, Ldha, Lman1,
LOC120101643, LOC679725, LOC690257, Lrp6, Lrpap1, Lss, Mag, Manf, Mcee, Mrfap1, Mrpl16, Mrpl18, Mrpl27, Mrpl43, Mrpl45, Mrps16, Mrps24, Mrps25, Mrps35, Mrps7, Msmo1, Msrb1, Msrb2, Mtch2, Mterf4,
Mvd, Mvk, Ndufa3, Ndufa5, Ndufb11, Ndufb8, Npc2, Npm1, Nr1i2, Nsa2, Nsdhl, Nsun2, Nupr1, Orm1, Pah, Pbld1, Pccb, Pdia5, Pfdn1, Pfdn5, Pfkfb1, Pgam1, Phb2, Phpt1, Pigr,
Pip4p1, Pkp2, Plac8, Plau, Plpp3, Pmvk, Pole4, Polg2, Polr2g, Ppa1, Psma2, Psma4, Psma5, Psma6, Psmb10, Psmb9, Psmd4, Psmd6, Psmd9, Psme1, Psmg1, Puf60, Pxmp2, Pxmp4, Rack1,
Rad23b, Rbp1, Rcl1, Rdh11, RGD1564906, RGD1565157, Rida, Rmnd5a, Rnls, Rpl10, Rpl10a, Rpl12, Rpl18, Rpl23, Rpl32, Rps10, Rps11, Rps15, Rps19, Rps20, Rps3a, Rps6, Rraga, RT1-Da, Sar1b,
Sc5d, Scp2, Sdhb, Sdhd, Sec11a, Selenbp1, Selenop, Serpina10, Serpina3c, Serpina3n, Serpind1, Sert1, Sertad1, Sfr1, Slc10a1, Slc22a18, Slc25a33, Slc37a4, Slco2b1, Smim14, Snrnp25, Snw1, Sod1, Sparc, Spcs3,
Spp2, Sqle, Sqor, Srsf3, Stap2, Stat2, Stat3, Stmp1, Suclg1, Sult1e1, Sult2a1, Tars1, Tcp1, Timm10, Timm17a, Tm4sf4, Tmem126a, Tmem14c, Tmem205, Tmem218, Tmem254, Tmem256, Tnfrsf9, Tor1a, Tpt1,
Tram1, Trappc6a, Tst, Txn1, Tyrobp, Ube2b, Ubl4a, Ufsp2, Uqcrh, Urah, Use1, Uso1, Usp18, Vdac2, Vkorc1, Vps29, Wdr83os

Down-regulated or lower (282):
Pabir1, Gbe1, Numb, Tnf, Otc, Khk, Ankrd13c, Ctdsp1, Peli1, Ubqln1, Dhtkd1, Asic3, Gnmt, Stard10, Rpl6, Tob2, Srsf5, Capn15, Tent2, Pdia3, Rarres2, Hadh, Plbd2, Wsb2, Smad5,
Tmed2, Mgmt, Cyp2c22, Eef2, Ephx1, Mgat4b, Abcb11, Echdc2, Ndufv2, Ssr3, Ugt2b15, Isca2, Mpnd, Nfib, Herpud1, Nfe2l2, Naxd, Rbis, Adam10, Atp5f1a, Depp1, Abcb6, Nrep, Bkgd, Rai14,
Fzd5, Mat1a, Rbm25l1, Mxd4, C13h1orf115, Mpc1, Dmgdh, Dio1, Fcgrt, Eln, Fahd2a, Serp1, Slc27a2, Masp2, Grhpr, Pon1, Kcna2, Fbxo9, Tsen34, Cpt1a, Anapc5, Crot, Lage3, Pemt, Anapc11,
Slc38a2, Lhfpl3, Pgrmc1, Tspan31, Apcs, Ap2m1, Txnip, Asgr1, Mocs1, Acads, Timm23, Inhbe, Etf1, Macrod1, Nipsnap3a, Urod, Kctd6, Psmd11, Wfdc2, Rbm8a, Oaf, Itm2c, Retsat, Vtn, Nudt4,
Akr1a1, Rps17, Ces1c, C2, Atrn, Ghdc, Adtrp, Hsd17b2, Tubb4b, Hmga2, Pecr, Rhot1, Ctsc, Apoa2, Cyp4f6, Slc66a2, Fbp1, Katnbl1, Prph, Adi1, Cdc50a, Ugdh, Abcc6, Rnase4, Prdx1,
LOC100125365, Stac3, Snx2, Ubl3, Emc10, Tmem183a, Adra2b, Hnrnpm, Rnf130, Adora1, Hal, Psmd2, Myh9, Myd88, Upb1, Shmt2, Vps51, Fndc3a, Ccdc47, Arf5, Dstn, Irak1, Zfp36l1, Ttc13, Smpd1,
Cyp2f4, Mgat1, Pdia4, Pts, Rps8, F10, Cideb, Scn4a, Lamtor2, Cyp7a1, Sars1, Sdcbp, Cyp2a2, Swi5, G6pc1, Adora3, Pttg1ip, P4hb, Tspan12, Avpr1a, Prdx4, Cyp2c11, Slc39a4, Acta2, Hao2,
Acsl1, Cyp3a23-3a1, Xirp1, Hspb3, Acadl, Ppm1f, Mmp2, Clu, Bsg, Hibadh, Ldhal1, Tmed10, Pcbp1, Perp, Serping1, Slpi, Smap2, Maob, Fabp1, Cebpa, Akap4, Sigmar1, Gk, Ethe1, Cbs,
Mtarc2, Rbks, SULT1C1, Nr1h4, Dusp2, Selenof, Tmem150a, Apoa5, Uqcc2, Cyp2e1, Prodh2, Akr1c14, Lrp1, Dnpep, C3, Timm8a1, Tmbim6, C8b, Nlgn2, Cyp1a2, Tmem176a, Mrps5, Fbxw5, Marchf6, Rdh7,
Mst1, Acp2, Copa, Nme2, Tm9sf2, Gars1, Kynu, Uqcrc2, Pitpnb, Canx, Agt, Sdc2, Pnrc1, Spon2, Haao, Hsd17b6, Map2k5, Ndufs7, Slc16a1, Enpep, Serpini2, Ei24, Bckdhb, Faap24, Pck1,
Itih3, Cyp2c6, Rrp7a, Gckr, Hsd17b10, Park7, Slc25a25, Hsd3b7, Carhsp1, Yipf1, Rnf10, Vegfa, Atp5f1d, Osgin1, Pld2, Mfn2, Ceacam1, Abtb2, Gmppa, Dapk1, Ppp1r3c, Reln, Insig2, Banf1, Pgap6,
Cops6, Slco1a1, Htra1, Clpx, Glod5, Mtarc1, Mdh2

Set: Fluvastatin-5 mg/kg in Corn Oil-Rat-Liver-0.25d
